LJP006 HME1 3H-geldanamycin-1.11
Homo sapiens, Enrichr library LINCS L1000 Chem Pert

Set type: genes differentially expressed after treatment with a drug or compound
Resource: https://clue.io/

Up-regulated or higher (90):
CD55, ODC1, SLC35B1, LUM, TLR4, BASP1, TUBB6, PDIA6, SEL1L, NUPR1, RARRES1, EHF, AGR2, TIMM22, PSPH, GLRX, HSPH1, FKBP11, DNAJC3, TRIB3, AKR1B10, IFRD1, ALDH1A1, HEXIM1, ATF4,
PDGFRA, CDC42, DNAJB9, CDK2AP2, HSPA1A, HSPA6, UGCG, ELANE, ME1, HEG1, HSPA8, STT3A, CRIP1, ARFGAP3, CEP57, DDIT3, PPIB, DCN, PTGS2, EPRS1, ADAMTS1, GFPT1, PSAT1, FOLR1, BAG3,
DNAJB1, CRELD2, PLA2G2A, SOD2, HERPUD1, MAP7, HYOU1, KDELR3, ARHGEF2, CFB, JCHAIN, DEFB1, LXN, IGLJ3, CHAC1, SEL1L3, PPP1R15A, XBP1, RAD9A, HSPA13, IGKV3-20, CALR, GPRC5A, ASNS, HMOX1,
SERPINH1, HSP90B1, MAGEH1, MANF, DNAJA1, LYZ, PDIA4, UGDH, EAF2, IGHD, CHORDC1, SDF2L1, ARID5B, PAPSS2, SLC7A11

Down-regulated or lower (42):
- A2M (alpha-2-macroglobulin)
- APOD (apolipoprotein D)
- AREG (amphiregulin)
- AZGP1 (alpha-2-glycoprotein 1, zinc-binding)
- CCN1 (cellular communication network factor 1)
- CDC20 (cell division cycle 20)
- CDCA4 (cell division cycle associated 4)
- CXCL14 (C-X-C motif chemokine ligand 14)
- DHRS2 (dehydrogenase/reductase 2)
- FZD7 (frizzled class receptor 7)
- GLUL (glutamate-ammonia ligase)
- GPSM2 (G protein signaling modulator 2)
- HMG20B (high mobility group 20B)
- HMGCS2 (3-hydroxy-3-methylglutaryl-CoA synthase 2)
- IER3 (immediate early response 3)
- IGF2BP3 (insulin like growth factor 2 mRNA binding protein 3)
- KRT14 (keratin 14)
- KRT15 (keratin 15)
- KRT17 (keratin 17)
- LAP3 (leucine aminopeptidase 3)
- LGALS3BP (galectin 3 binding protein)
- LY75 (lymphocyte antigen 75)
- MAGEA3 (MAGE family member A3)
- MAGEA6 (MAGE family member A6)
- MFSD12 (major facilitator superfamily domain containing 12)
- NEFH (neurofilament heavy chain)
- NQO1 (NAD(P)H quinone dehydrogenase 1)
- PDZK1 (PDZ domain containing 1)
- PGAM1 (phosphoglycerate mutase 1)
- PHLDA1 (pleckstrin homology like domain family A member 1)
- RAI14 (retinoic acid induced 14)
- RNF128 (ring finger protein 128)
- SCGB1D2 (secretoglobin family 1D member 2)
- SCGB2A2 (secretoglobin family 2A member 2)
- SERPINE1 (serpin family E member 1)
- SFRP1 (secreted frizzled related protein 1)
- SNAP25 (synaptosome associated protein 25)
- TFF3 (trefoil factor 3)
- TIPARP (TCDD inducible poly(ADP-ribose) polymerase)
- TNC (tenascin C)
- VCAN (versican)
- VSNL1 (visinin like 1)
